# CPC006 VCAP 6H-BRD-K90826279-20.0

Organism: Homo sapiens
Source: Enrichr library LINCS L1000 Chem Pert
Set type: genes differentially expressed after treatment with a drug or compound
Resource: https://clue.io/

Up-regulated or higher (38):
PTPRF RRAGA NR3C2 GCLC APOE H2BC8 PVALB MLEC PVR ALOX5AP MTMR7 NEU2 FZD1 NR2E3 NEUROG3 AGRN ZNF83 CST8 POU3F2 NOTCH1 NBR1 CLCNKB CFAP68 KBTBD11 C6orf62
OSBPL7 DICER1 MAP2K2 AASS INO80B ABCA6 ITPR1 MEIS3P1 FERMT2 NCR3 PATJ PWP1 NR3C1

Down-regulated or lower (22):
GRK3, GAPDH, OXCT1, CNOT8, CLDN7, HCG4B, AKT3, ACOX1, BAD, APBB2, EGFR, ADGRB3, GP9, DKC1, VAV3, BMP2K, CIB2, RSU1, WDR26, DAXX, CHKA, TERF2IP
